Influenza A_mouse_lung, 5 days post-infection_GSE57452_microbe:312
Mus musculus, Enrichr library Microbe Perturbations from GEO

Study: GSE57452
Set type: genes differentially expressed after infection
Resource: http://www.ncbi.nlm.nih.gov/geo/

Up-regulated or higher (396):
Id2, Ddx60, Slfn2, Il1r2, Inhba, Gsr, Picalm, H2-Q6, Fgl2, Stat1, Lcn2, Klra20, Plek, Plaur, Lamp2, Casp1, Slc16a3, Ctla2a, Tap1, Gm10684, Psmb6, Rps12, Ifng, Cfb, Slfn8,
Ifit3b, Crem, Klra3, Smchd1, Gas5, Cxcl15, Ptpn22, Tomm7, Gzma, Nr4a2, Litaf, Gzmb, AW112010, Gm10825, Samhd1, Cst7, Il1a, AI607873, Arln, Milr1, Asprv1, Hdc, Ms4a6b, Ctsw, Psmb9,
Tyrobp, Sat1, Slc3a2, Sla2, Klra7, IL1F9, Osm, Ifi209, Trem1, Mx1, Rbm3, Isg15, Ctsz, Ndufb7, Gbp5, Ost4, Glrx, Gla, Cd86, Dusp1, Cox6c, 5730408K05Rik, Oas2, Clu, Fbxl5,
Gcnt2, Psme1, Clec4d, Il18r1, Acod1, Gadd45b, Ly6a, Plaat3, Cox4i1, Coxfa4l3, Neurl3, Mmp8, Hbs1l, Mx2, Pde7b, P2ry13, Mxd1, Stat2, Plac8, Oasl1, Chi3l1, C5ar1, Rps24, Slc7a11, Cst3,
Mindy3, Klrc1, Il12rb2, Atp5me, Ccl4, Ifit1, Cox7a2, Lilrb4b, Pla2g7, Snora31, G530012D18Rik, Pfkp, Pdcd10, Dynlt1a, Cd33, Il2ra, S100a4, Psma6, Snord3b4, Mmp12, Ccrl2, Stk38l, Tes, Mmp9, Cstb,
Sp140l2, Rnf19b, Sem1, Irf1, Ccr5, Gbp3, Aoah, Ptp4a1, Ifi213, Parp12, Gpnmb, Timm23, Ptafr, Tnfaip3, Lgals1, Ndufs4, Ifitm2, Slamf7, Epsti1, Gm614, 6330407A03Rik, Cd52, Ifi205, Pglyrp1, Egr2,
Malsu1, Cox7b, Tgif1, Ifi211, Ly6c1, Cd69, Wsb1, BC094916, Mir682, A530040E14Rik, Nabp1, Parp14, Mlkl, S100a9, Klrd1, Psma4, Hspa5, Zbp1, Gbp4, Sprr2a2, Cxcl2, Grina, Trim30a, Ms4a4c, Psma2,
Xist, Snord14d, Rps27rt, Cd68, Ifi30, Rnf213, Gpr171, Nfil3, Ctla4, Ifih1, Klra22, Gadd45a, Snap23, Rn4.5s, Cd44, Cxcl9, Rgs16, Arf4, Tra2b, Selplg, Gpr65, Ms4a6c, Rab8b, Mpeg1, Gvin2,
Bst2, Itga2, Bcl2a1d, Rpl34-ps1, Snrpd1, Rgs1, Lilrb4a, Laptm4a, Psma3, Rpl32l, Psma7, Slfn4, Isg20, Usp18, Nampt, Gda, LOC100038947, Snord3a, Rtp4, Ifitm1, Aif1, Nfkbiz, Zfand5, Prpf38a, H2az1,
Fcgr4, Lrg1, Spp1, Tlr2, Eloc, Gbp11, Ifit3, Tgfbi, Slfn1, AB124611, Atp8b4, Snord104, Sec61g, Rps7, Nt5c3, N4bp1, Gm5148, Apobec1, Slc20a1, Cxcl16, Rigi, Pnp, Spcs1, Ppa1, Rpl9,
Cstdc4, Traf1, Nupr1, Phf11a, Ugcg, Rsrp1, Basp1, Clec7a, Psma5, Cd274, Atp5mj, Ptgs2, Il1b, Klri2, Atox1, Oasl2, Gbp9, Ier3, Psmb8, Irf7, Psme2, Marcks, S100a11, Mrpl33, Ifi44,
Tarm1, Cox17, Ifngr1, Irgm1, Fndc3a, Pfdn5, Esd, Nkg7, Rpl17, Uqcrh, Trim30d, Ccr2, Bhlhe40, Retnlg, Rps27a, Ppbp, Trib1, Il2rb, Slc15a3, Cldn25, Fcgr1, Klrk1, Cxcl10, Tnfrsf12a, Ifitm3,
Phxr1, Cox7c-ps1, Ndufc2, Irgm2, Cops9, Ccl2, Mir22, S100a10, Dgat1, Lgmn, Anxa1, Tigit, Herc6, Atp5mk, Wfdc21, Plbd1, Arsb, Atp5f1e, Oas1a, Arpc5, Csf3r, Gbp7, Stat3, Xaf1, Jak2,
Jaml, Bcl2a1a, Ppt1, Xcl1, Hp, Wfdc17, Skap2, Phf11d, Tor3a, Tra2a, Il1rn, Nfkbia, Hif1a, Cdkn1a, Trafd1, Ndufa1, Il18rap, Ccl5, Klra14-ps, Rnf149, Ms4a4b, Eif2ak2, Ifi47, Pnp2, Fxyd5,
Cxcr2, Iigp1b, Zfas1, Micos10, Lmnb1, Txn1, Ms4a6d, S100a8, H1f2, Atf3, Lgals3bp, Ssh2, Klra4, Tgtp1, Gdap10, Hmgb2, Saa3, Zc3h7a, Serpinb6b, Casp4, Srgn, Klre1, Clec4e, Ifi27l2a, Ccl9,
Cd63, Cyba, Ets2, Ifit2, Rap1b, Daxx, Fcer1g, Txk, Ftl1, Ccl3, Myo1f, Rsad2, Gbp2, Stk39, Gm12250, Klrb1b, Cd300lf, Klrg1, Cers6, S100a6, Igsf6

Down-regulated or lower (204):
Bpifb1, Lamtor2, Pqbp1, Hnrnpf, AY036118, Psme3, Foxo1, Wfdc2, Fbl, Rag1, Gimap1, Tnfrsf13c, Ccm2, Sh3bp5, Rasgrp2, Ubap2, Cd79a, Aldh1a1, Kbtbd11, Fkbp4, Thy1, Cd24a, Scgb3a2, Eif3a, Sfpq,
Rs5-8s1, Scarna17, Rpl8, Cav1, Csnk2a1, Cgnl1, Bcl11a, Clca1, Ptpn6, Add1, Hsp90ab1, Ets1, Selenow, Cat, Arhgef1, Gatad2b, Stip1, Dctn5, Ap1ar, Wipf1, Fn1, Smc3, Ddx46, Eef2, Fam3c,
Anp32e, Igha, Add3, Anp32a, Idh1, Fli1, Rps15, Emp3, Srpk1, Pdcd4, Ikzf1, Dctn3, Tmem39a, Reg3g, Ptp4a3, Cd2, Hnrnpul2, Serbp1, H2-Ob, Rac2, Hey1, Rpl18, Cpsf2, Dpysl2, Ube2j1,
Zfp36l1, H2-DMb2, Top1, Hnrnph3, Cyb561a3, Itga6, Fcmr, Gm8580, Cxcl13, S1pr1, Tcf7, Rhoa, Ear10, Hbb-bt, Cd81, Rpl28, Snora44, Snord49b, St6gal1, Rbm17, Anp32b, Sftpc, Pdrg1, Snord32a, Bub3,
Dnaja1, Cd3g, Alox15, Chtf8, Hsph1, Dusp10, Sh3kbp1, Mns1, Nop53, Ddx21, Kif1c, Igkv1-117, Cd19, Lsp1, Msn, Cd37, Dgka, Rpl29, Rrs1, Idh3g, Bnip3l, Akap8, Ripor2, Hba-a1, Map3k1,
Ear2, Nfatc3, Spop, Hspd1, Ear1, Cnot3, Lef1, Hsp90b1, Epas1, Stk10, Trp53, Tubb5, Cdc123, Tpr, Lbh, Eif4b, Plet1, Ltb, Cbr2, Chd3, Slc25a37, Bpifa1, Rtcb, Scgb3a1, Myadm,
Dnajc7, Hpgd, Pax5, Cd79b, Chp1, Ik, Mef2c, Bhlhe41, LOC433053, Nol8, Ear12, Cd3e, Swap70, Nudc, Calcrl, Hp1bp3, Hbb-b1, Bank1, Pabpc1, Cd8b1, Rbm25, Dnajc9, Hnrnpu, Gnai2, Smurf2,
Cyp2f2, Septin9, Baz1b, Trmt112, Fam78a, Tmod3, Scgb1a1, Rpl4, Cd55, Mark2, Fam50a, Prg4, Eif5b, Creb1, Tagln2, Gtf2i, Chd4, Arhgdib, Scd1, Ngp, Eif3g, Atic, Tmem11, Eif3f, Acbd3,
Mtss1, Ei24, Iglc3, St13
